Organism: Homo sapiens
Source: Enrichr library LINCS L1000 Chem Pert
Set type: genes differentially expressed after treatment with a drug or compound
Resource: https://clue.io/

Up-regulated or higher (46):
- NAT1 (N-acetyltransferase 1)
- IDO1 (indoleamine 2,3-dioxygenase 1)
- FADS2 (fatty acid desaturase 2)
- UGT2B28 (UDP glucuronosyltransferase family 2 member B28)
- EIF5 (eukaryotic translation initiation factor 5)
- SERPINA5 (serpin family A member 5)
- FN1 (fibronectin 1)
- CHI3L1 (chitinase 3 like 1)
- ATF3 (activating transcription factor 3)
- H2AC25 (H2A clustered histone 25)
- CDKN1A (cyclin dependent kinase inhibitor 1A)
- RAC2 (Rac family small GTPase 2)
- PNKP (polynucleotide kinase 3'-phosphatase)
- SCGB1D2 (secretoglobin family 1D member 2)
- H2BC12L (H2B clustered histone 12 like)
- TNNT1 (troponin T1, slow skeletal type)
- APOBEC3G (apolipoprotein B mRNA editing enzyme catalytic subunit 3G)
- H2BC12 (H2B clustered histone 12)
- SPARC (secreted protein acidic and cysteine rich)
- CASP3 (caspase 3)
- CTTN (cortactin)
- DNAJB1 (DnaJ heat shock protein family (Hsp40) member B1)
- SERPINB1 (serpin family B member 1)
- CLDN10 (claudin 10)
- ALDOC (aldolase, fructose-bisphosphate C)
- H2BC5 (H2B clustered histone 5)
- SPINK2 (serine peptidase inhibitor Kazal type 2)
- PRAME (PRAME nuclear receptor transcriptional regulator)
- HSPA1A (heat shock protein family A (Hsp70) member 1A)
- H3C10 (H3 clustered histone 10)
- SULF1 (sulfatase 1)
- WNT5A (Wnt family member 5A)
- CIRBP (cold inducible RNA binding protein)
- LUM (lumican)
- TES (testin LIM domain protein)
- CP (ceruloplasmin)
- VIM (vimentin)
- H1-2 (H1.2 linker histone, cluster member)
- BRD2 (bromodomain containing 2)
- H2AC6 (H2A clustered histone 6)
- HLA-DQA1 (major histocompatibility complex, class II, DQ alpha 1)
- LTF (lactotransferrin)
- SCGB2A2 (secretoglobin family 2A member 2)
- CD52 (CD52 molecule)
- SCGB2A1 (secretoglobin family 2A member 1)
- TIMP3 (TIMP metallopeptidase inhibitor 3)

Down-regulated or lower (63):
QKI SERPINI1 CCL2 NR3C1 AQP3 RGS5 UBE2E3 HES1 PLK1 BASP1 VCAN SNAP25 FLNB ADGRL2 VCAM1 RNASE2 CA12 TFPI2 LITAF LRRFIP1 AKAP12 MYC SLC27A2 GBP2 S100A12
IGF1R C2CD2 AKR1B10 KCNK3 ASXL2 MPPED2 SMAD3 PAWR SCUBE2 XBP1 EXT1 RARRES1 TNFRSF21 RRS1 IGF2BP3 FRY PHF10 CFD SFRP4 MAL HDDC2 DDX10 TRIB3 MAP3K5 FAS
NETO2 IGHM LIMCH1 MARCKS CPE PIK3C2B IGLV3-19 GTPBP4 NXN PLAC8 LRIG1 NEFL CSGALNACT1

Gene set: LJP006 SKBR3 3H-BI-2536-0.12
